CRCGN016_MCF10A.TP53.M_24H:H05
Homo sapiens, Harmonizome dataset Carcinogenome Chemical Perturbation Carcinogenicity Signatures

p-nitroaniline 33.49 um perturbation at 24 h in MCF10A.TP53.M (Carcinogenome)

Set type: small molecule perturbation
Association: gene-small molecule perturbation associations by differential expression of gene following small molecule perturbation
Measurement: gene expression by L1000 assay

Increased expression (8):
- ADO (2-aminoethanethiol dioxygenase)
- AGR2 (anterior gradient 2, protein disulphide isomerase family member)
- SLC25A14 (solute carrier family 25 member 14)
- BZW2 (basic leucine zipper and W2 domains 2)
- PEX12 (peroxisomal biogenesis factor 12)
- CCNA1 (cyclin A1)
- ACAA1 (acetyl-CoA acyltransferase 1)
- TRIM24 (tripartite motif containing 24)

Decreased expression (21):
PGAM4 TARBP1 ACOT9 PCCB CCDC86 CCNB1 FIS1 CDC25B CHMP4B TNIP1 MAPK13 YARS2 DNM1L MTERF3 CAPN2 MX2 SINHCAF FXYD6-FXYD2 TRAPPC6A CCL23 KRT14
